Organism: Homo sapiens
Source: Enrichr library L1000 Kinase and GPCR Perturbations
Set type: genes differentially expressed after knockdown, knockout, mutation or overexpression of the named gene
Resource: https://clue.io/

Up-regulated or higher (300):
AAK1, AANAT, ABAT, ACAN, ACOX2, ACTR1B, ACVR1, AKIRIN1, ALDH1L1, AMPD2, ANXA9, AOAH, APBA1, APOC4, ARAF, ART4, ASH1L, ATG10, ATP2B3, B4GALT7, BAIAP3, BAMBI, BBS9, BEST2, BIN3-IT1,
BRF1, BSN, BTN2A2, C14ORF56, C22orf46P, C3AR1, CA11, CABP1, CACNA1F, CACNA1H, CALML5, CASKIN2, CBR3, CBX2, CCDC71, CCDC87, CCDC9, CCNH, CD209, CDC50A, CDK2, CDK4, CDKL2, CDX1, CEACAM5,
CEP162, CHCHD7, CHM, CHMP6, CHRNA4, CIRSR, CLCN2, CLEC1A, CLN3, CLXN, CNNM2, COA7, COL11A2, COL16A1, COL2A1, CORO1B, CPQ, CRHR1, CRX, CRYGB, CXCR6, DGKQ, DHDDS, DKFZP434A062, DMPK,
DMWD, DNMT3L, DPF1, DRD4, DUSP3, DUSP9, EDN2, EFCAB6, EIF1, EIF3H, ELK1, EPM2A, EPO, ERCC4, ETV3, EXOC7, FAM182B, FAM215A, FBRS, FIP1L1, FKBP14, FOXB1, FRMD1, FSTL4, FUT5,
FZD4, GABARAPL3, GBX1, GDF11, GDF9, GFRA2, GLP1R, GMPR2, GOLGA8B, GPR27, GREB1L, GRIN1, GZMM, H1-2, H1-5, H2BC13, H2BC14, H4C7, HCN2, HDC, HEYL, HLA-DRB6, HLF, HOXB8, HOXC5,
HRH2, HS6ST1, HSD17B14, HSPG2, HTRA1, IBSP, IFNA10, IFT122, IGF2R, IL22, INSIG2, INSRR, ITFG2, JAK3, JRK, KCNE1, KCNIP1, KCTD17, KLF12, KLF17P1, KLHL11, KLHL22, KLHL28, KRT6A, LOC729164,
LSM6, LZTR1, MAGEC3, MAGT1, MAP2K2, MAPK11, MAPK4, MAPKAPK5-AS1, MAST3, MAU2, MBD4, MC3R, MCHR1, MIA2, MINK1, MKKS, MKLN1, MLL4, MLN, MMP14, MRS2, MTFR1, MTHFR, MTNR1B, MTSS2,
MVP, MYC, MYH14, NAGLU, NEU3, NIPAL2, NMRK2, NMUR1, NPY1R, NR5A1, NR6A1, NRIP2, NRL, NT5M, NTN1, NXPE4, NYX, OR7C1, OSGIN1, OVGP1, P2RX6, P2RY4, PARL, PAX3, PAX7,
PAX8, PCDHA10, PCDHA5, PCDHB3, PCYT1B, PDCD1, PDE1B, PDE7B, PDGFB, PECAM1, PES1, PIGK, PLD2, PNMT, POFUT2, POLH, PPARD, PPP1R14B, PPP2R5D, PRDM1, PRKAB2, PRKAG2, PRKCE, PROP1, PTGDS,
PTPN9, RAD23A, RALGPS1, RASGRF1, RASGRP2, RBBP9, RBM4B, RDH8, RGR, RHO, RIC3, RIC8B, RIPOR2, RNGTT, SCRT1, SEC14L1, SECTM1, SEMA4G, SEMA7A, SIK3, SIKE1, SLC17A5, SLC2A9, SLC38A3, SLC4A5,
SLC6A7, SLCO1C1, SMYD2, SNAP23, SNPH, SPATA6L, SSTR4, SUCLG1, SUPT16H, SUPT3H, SYDE1, TACR1, TAOK2, TAT, TBC1D29P, TBCE, TBX10, TESMIN, TIMM22, TMEM143, TMEM214, TMEM8B, TNFRSF10D, TNFRSF4, TNR,
TRAF3, TRMT1, TRMT61A, TRPC2, TRPM6, TTLL5, TUB, U2AF2, UBASH3A, UBQLN2, ULK4, USP6, VPS45, WNT6, YIPF3, ZKSCAN4, ZMYM5, ZNF133, ZNF224, ZNF280D, ZNF337, ZNF446, ZNF460, ZNF7, ZSCAN32

Down-regulated or lower (300):
AASS, ABCA6, ABCB4, ABCC8, ACE2, ACOXL, ADCYAP1, ADI1, ADRB3, AGK, AHCYL1, AKT3, ANKRD26, ANP32A, ANP32B, ANP32E, APH1A, APOBEC3C, ARHGAP11A, ARK2N, ARMCX3, ASF1B, ASMTL-AS1, ATAD2B, ATMIN,
ATP1B1, ATP2C1, ATP6V1G2, ATP7A, BAGE, BANF1, BCL10, BMP8B, BRCA2, BTBD7, BTC, BTD, BUD31, C9orf40, CAB39L, CADM3, CADPS, CAND2, CAV3, CCDC7, CCNB1, CD4, CD7, CDK5RAP2, CDX4,
CELF1, CENPA, CENPI, CENPM, CEP41, CEP55, CHIA, CHP2, CLTC, CMC2, CMC4, CMKLR2, CMTM6, CNOT9, CNTLN, COMMD4, COPS8, COX5B, CPLANE1, CSNK2A1, CSRP1, CSTF2, CTTN, CYP39A1, DDX1,
DMC1, DOCK5, DPYSL2, DSC3, ECHS1, EEA1, EFCC1, EIF1AX, EIF4G1, EIF5A2, ENPP4, EPN3, ERCC6L, EXOC6B, FAXDC2, FBXO38, FBXW4, FECH, FEN1, FOXL2, GABRG3, GATA2, GJB3, GMPS, GNAI1,
GNAI3, GNG13, GPR20, GRM8, GTF3A, H3-4, HACD1, HBD, HNRNPA0, HNRNPD, HOXA10, IDE, IFI16, IFI44, IFNA6, IFNGR2, IGH, IGHM, IGL, IL10, IL10RB, IL21R, INTS14, IRF1, ITGAE,
ITPA, KCNK10, KIF11, KIF17, KIF20B, KRT38, LARP4B, LIFR, LILRP2, LINC01711, LMCD1, LOC100129250, LOC92249, LRP5L, LRRC37A4P, LRRC40, LSM12, LY96, MAP1LC3C, MAPK13, MAPKAPK5, MAPRE1, MBL1P, MCMBP, MCUB,
MCUR1, MECP2, METAP2, METTL18, MIS18A, MRGBP, MRPL52, MRPS34, MTERF1, MXD4, MYH15, MZB1, NAPA, NBEAL2, NCAM2, NCK2, NECAP1, NEIL3, NFIB, NFKB1, NPC1L1, NRXN1, NSDHL, NSG2, NSL1,
NSMAF, NUDT11, NUP85, NUP88, NUP98, OTUD7B, P2RY1, PADI4, PAK2, PALMD, PAPOLA, PCDHGA10, PDHX, PHF2, PHF20, PIK3C2A, PITX2, PNISR, POMP, PPIH, PRORP, PSMB4, PSMB5, PTTG3P, PXMP2,
PZP, RALGAPB, RARS2, RB1, RBM25, RECK, RECQL4, RGS14, RHBDD3, RHOBTB1, RIMS3, RIPK2, RNF216, RNFT2, RNH1, RPL37, RPS19, RPS2, RPS23, RUNX1T1, RXFP3, SBSPON, SCAF11, SCIN, SDCBP,
SEC22A, SERINC3, SERPINA5, SERPINB13, SETD1A, SETD1B, SFPQ, SLC34A2, SLC35A1, SLC35F2, SLC36A1, SLC6A15, SLC75A1, SMIM7, SMR3A, SOCS3, SORL1, SPATA20, SPOUT1, SREK1IP1, SRRT, SRSF7, STAG2, STAMBP, STAU1,
STK26, SULT1B1, SULT2A1, SUZ12, TAF10, TAGLN2, TAOK3, TCEAL4, TDRD1, TGM1, TM4SF4, TMCO1, TMEM115, TMEM156, TMEM255A, TMPRSS15, TNFAIP2, TNNC1, TOGARAM1, TOP1, TPMT, TRPM2, TSPAN14, TTF1, TTF2,
TTI2, TUBGCP2, TUBGCP5, TYMS, UBE2W, UBE3C, UBOX5, UNC93A, USP14, VAPB, VAV1, WASHC4, WDR70, WRAP73, WWOX, XPNPEP1, YLPM1, YWHAB, ZBTB43, ZMYM4, ZNF202, ZNF302, ZNF355P, ZNF770, ZZEF1

Gene list: TP53RK knockdown 96h HT29
